Cell-essential genes in L3.3
Homo sapiens, BioGRID ORCS

The 33 cell line GeCKOv2 dataset from PMID:27260156 was re-analysed using the CERES method in PMID:29083409 and this CERES dataset was loaded into ORCS. To identify gene hits at an FDR < 0.05, ORCS estimated FDRs for the CERES GeCKOv2 dataset using customized gold-standard positive and negative sets of genes. The custom positive set included genes essential in at least 90% of cell lines in both the CERES Avana dataset (PMID:29083409) and the 10 cell lines included in Bertomeu et al. (PMID:29038160). The custom negative set included genes essential in zero cell lines from one of the two datasets and in <=10% of the other dataset. Genes scoring among the top 1,500 in >10% and at least two cell lines in either of the following three studies were further filtered from the negative set: PMID:27260156, PMID:27760321, PMID:28162770.

Cells: L3.3 (Pancreatic Cancer Cell Line)
Setup: Timecourse, 21 Days
Phenotype: cell proliferation
Library: GECKO v2 (CRISPRn, knockout, Cas9)
Format: Pool, negative selection
Genes scored: 17627
Analysis: CERES
Hit criterion: Score.2 (FDR) < 0.05
Study: Aguirre AJ (2016), PMID 27260156

Hits (1200):
MYC, POLR2D, BUD31, RPL32, CCNA2, ATP6V0C, MARS2, PTPMT1, LONP1, PRPF19, SFPQ, KPNB1, CTDP1, RPL3, AFG2A, EIF6, GAPDH, RPS19, RPLP0, SF3B1, GEMIN5, POLR3H, RAD9A, ISY1, TCP1,
WDR74, SF1, FBL, RPL9, AFM, CRCP, AGAP6, NOP16, TNFRSF13C, MED30, ERH, RMP24, RPL12, RNPS1, RBM14, POLR3K, GBGT1, DBR1, RPL34, CTAGE8, RPS11, RACK1, LIN37, SF3B4, POLR1H,
HNRNPU, HAUS1, CIAO2B, ANAPC4, ATP5ME, CDC16, SNRPD1, PGAM1, SART3, H4C15, PTPN23, PRPF38B, ZFP82, SPATA31A7, POLR3A, PCNA, GNB1L, POLE2, ISG20L2, EIF3I, MAD2L1, RPL13A, UBE2I, RPL38, CDC23,
NDUFB10, SNRNP27, SF3B5, AK6, HSPA8, RPL36, ALG2, RPL30, BRF1, CCT4, ANAPC5, RAN, MRPL57, NIFK, NRF1, PSMA6, RPS20, IMP4, LSM7, RPL13, SRSF2, BIRC5, RPS18, CDC45, GTF3C1,
TRAPPC1, WDR12, PHAX, SNRPA1, EIF2B5, MRPS21, RPL23, NELFB, NCAPG2, GFER, LSM8, HEATR1, TRIAP1, VPS25, NDOR1, ASH2L, TRMT5, LSM2, RMP64, DHX15, EXOSC10, TPX2, IL1B, RUVBL1, MRPL53,
CARS2, CLEC18C, RPL37A, TP53RK, VPS28, SNRPF, RPL6, RBM39, GOLGA8N, RPL24, RPF2, LSM11, TRAPPC8, BARD1, CHEK1, POLR2L, ST20-MTHFS, ALDOA, RSL24D1, PHB2, SRSF3, SRSF7, CDCA8, NPAT, WDR1,
EIF2B4, RPL7, SPC24, RPS27, CHMP6, METTL1, EIF2S1, UBL5, WDR43, AGAP5, NOP2, RPL14, PSMB4, RRP9, MED8, WDR82, HINFP, SNRNP25, RPL11, ELOA3BP, CCT8, MRPS16, NUP93, ATP6V1G1, NUTF2,
NUCLEOLIN, RRM2, ORC6, SCD, AASDHPPT, CENPW, EIF2B2, MRPL17, COPA, RFC3, RPS8, PSMG4, UPF1, NFYC, CCT2, TICRR, RPS5, WDR70, PMPCA, TAF8, FARSB, PELO, MRPL18, PLK1, SMU1,
DARS1, SRP9, EIF3D, HAUS4, TRMT112, NLE1, SNRPC, TUBE1, PRELID3B, ABT1, RPS10, SRSF1, NOP58, RPS13, CAPZB, NVL, UQCRC1, NCAPG, CDC20, POLR3E, MED11, DUT, NUS1, PSMB7, DTYMK,
NOM1, DHX8, NPLOC4, RBBP4, XRCC6, RPS23, PSMB5, ATP5F1B, ERBB3, NAA30, SKA1, RPL4, YARS1, CHMP2A, ENO1, DAD1, RBM14-RBM4, DDX20, UTP20, GTPBP4, COA7, ISCA2, PPAN, NOP56, TBC1D3F,
NAA25, RPP38, PPP4C, DHX33, RPS28, SOD2, HAUS3, HUS1, NDUFAF3, RPL18, MRPL39, ORC1, RFC5, PES1, ARMC7, U2AF1, REV3L, GRPEL1, MRPL34, DHDDS, URB1, H3-3B, TUBGCP4, PPP1R8, RPS24,
PSMB3, OSGEP, SRSF10, BCAS2, PPP1R10, HNRNPC, EXOSC8, RPP21, POLR2E, RPA3, NAE1, CDIN1, SS18L2, WDR83, RPL19, GINS3, DDX56, PABPC1, KIF23, GOSR2, PSMD1, NIP7, LARS2, AURKA, COASY,
PPP1R15B, PCDHGA4, RPS15A, INCENP, PABPN1, SPOUT1, BRD4, WDR59, COQ2, CENPM, HARS1, XPO5, MAX, PKMYT1, RPL37, DCAF13, YARS2, PRPF8, UBE2N, USP14, CSTF3, PDCD2, TEDC1, RBM25, SRRT,
SON, NMD3, MIOS, ATP5PB, STT3A, PSMD14, GTF3C4, POLR1C, POLR2I, PPP1CB, TAF1B, PSMA7, RPL8, TUBB, GARS1, PCBP2, PTMA, ANAPC2, SNW1, RPP14, TOMM22, IARS1, TUBA1B, RARS2, THOC3,
TBL3, POLR1F, FDX2, SUDS3, RAD21, GPN2, POLRMT, ATP6V1B2, SBNO1, POLR1E, RIOK1, ADPRS, RBX1, H2AC12, DDX49, RNMT, SRSF6, RABGGTB, SKP1, HYOU1, CENATAC, VPS33A, TMA16, GMPPB, DET1,
PWP2, KANSL2, SMC2, SLC25A26, ARIH1, VCP, MDC1, LETM1, RPA1, RPL35, INTS8, PDRG1, UBE2M, MRPL33, NUP155, DHX9, TXNL4A, SYMPK, PEDS1, SOHLH2, PSMB1, ACTR6, RPL7A, SNRPD3, XRN1,
PPWD1, TSEN54, RPL27A, ELOB, PSMA5, UBA2, PFDN2, CKAP5, PCBP1, RPLP2, STX18, DDX42, GINS1, CSTF1, METTL14, RRAGA, GAR1, TBCC, RIF1, PNPT1, PRIM1, PSMC2, ACTB, SSU72, HSPA5,
CPSF3, KNL1, EIF1, H3C14, COPE, DNAJB12, TOP2A, HECTD1, RPL23A, UTP3, TUBB4B, CDK9, FARSA, NDUFA5, PSMD7, SF3B2, XAB2, MRPL23, CPSF4, EEF2, KLF5, WEE1, SRPRA, PSMD8, POP7,
IPO13, MCM6, LSM3, EIF3A, MRPS30, SLC7A6OS, EEF1B2, BDP1, COPS3, PRPF39, RCC1, RUVBL2, FNTB, PSMD12, DROSHA, EIF4A3, TSR1, CDC7, HSPA14, NSMCE3, CPSF2, POLD3, TOP1MT, PSMC3, PA2G4,
E4F1, NDC80, RPL17, ATPAF2, ECD, ZNF84, NPIPA5, RNF144B, HSPA9, IARS2, SNAP23, NFS1, PFDN5, RBM18, HTRA2, ACTL6A, POP5, DDX59, ATP6V1H, CFAP20, H4C11, MDM2, DNM2, RPL27, PIGW,
SMC4, UBA52, RPL26, MRPS28, ELP6, PHF12, DDX21, NAA15, TRIP13, ATP5F1A, UTP25, RPAIN, MCM3AP, MCM5, ARPC4, DMAP1, ATP6V0D1, SENP6, NAA50, RPL15, EXOC8, INTS6, PMPCB, NARS2, SNIP1,
USPL1, RPS3, LARS1, ATP5PO, SEC61A1, YKT6, MZT1, COPS6, EIF4E, OR4F16, CABIN1, SF3A3, POLR2K, HSPE1-MOB4, MRPS11, BRI3, EMC6, THAP1, CDIPT, TPI1, MNT, UFD1, MRPS31, ADO, POLE3,
RPL5, ACTG1, RAE1, DDX41, MRPS23, CHORDC1, REX1BD, GNL2, COPB2, DNAJA3, COA3, SMNDC1, POLR2C, GGPS1, QARS1, MED21, DDX27, EBNA1BP2, TBCA, CDK12, MCM7, MRPL21, GTF3A, H2AC13, RPUSD4,
PCF11, RPS7, EXOC7, ARFRP1, HAUS8, ATP5MF-PTCD1, TEFM, SHQ1, ERCC3, MCM4, PHB1, PPP1R35, DBF4, RPL31, GPN3, H2AZ1, RAB43, GNAT1, SMC6, ECT2, ELP2, MRPL41, COG3, MED9, WDR24,
RBM42, PITRM1, PPP4R3A, DIMT1, VARS1, PPIL2, SLC12A5, HYPK, PRPF4, MIS12, LGALS9B, SOD1, PAK1IP1, VPS4A, SPDL1, DPH6, NOL6, MFAP1, PFDN6, RPS9, RRP15, EFL1, ANKRD52, RFC4, MRTO4,
UTP18, E2F3, ELP3, KTI12, DDX46, MED17, DDX39B, YY1, NUDT16L1, TRIM6-TRIM34, VHL, DDX24, LSM4, PPP1R12A, RANGAP1, TAMM41, SKA3, ROMO1, NDUFAF5, TONSL, TNPO3, COQ4, IPO7, LTV1, SMC3,
CSNK1A1, RRM1, CDK1, SNAPC2, BUB3, IL1R2, HID1, SLC25A3, COPS4, UQCRQ, PROCA1, NUP85, WDR3, POLR2J, ACSL3, NXF1, FAM124B, RSL1D1, TCOF1, KRTAP9-2, PDCD11, NDUFAF1, RANBP1, TRAIP, PYROXD1,
KARS1, NOP14, MLX, TOMM20, CCSER1, RPS29, PRORP, RPLP1, WDR33, CDT1, VMP1, POLD2, MRPS6, RPL29, VPS51, TRIR, CEP97, NOP10, SASS6, RAB10, SPCS3, RPA2, SMARCA5, GADD45GIP1, ARID5B,
SUPV3L1, CENPL, TSACC, MRPS24, PSMA3, INTS15, RPUSD3, SMC5, TFAM, EWSR1, VPS13D, WASF2, COA5, CWC25, PSMB2, RTF1, MAD2L2, RPS26, HAPSTR1, SNU13, RTKN2, WDR7, MYBBP1A, MRPL44, PIK3R2,
PCID2, CALHM2, FDXR, PIK3C3, TSG101, MRPS25, NDUFS8, HSPA1A, GTF3C6, HNRNPK, CTU1, WDR55, RFX5, MRPL47, XRCC2, GFM1, BRAT1, DIS3, RPS21, NCAPD3, DLD, TTF1, SRRM2, RPL36AL, H2AC20,
VDAC2, NOB1, CFL1, SUMO2, GRSF1, GTF2A2, RPL10A, POTEG, MED26, CREBZF, TRNAU1AP, WDR75, DONSON, CDAN1, PSMC4, TSEN2, SCAP, SCO2, FXN, TUBGCP3, NOP9, SRPK1, EIF3B, GAK, C19orf53,
POLR2J3, NUBP1, RNASEK, CCDC59, HSPE1, GTF2B, MGAT2, TINF2, ZSWIM8, ARPC3, DHFR, RIOK3, SLC39A10, CERS1, SDAD1, TUT1, MRPL13, TRIM74, DIRAS3, METTL2B, PSMG3, DCTN5, DYNLRB1, RPL35A, MRPS34,
TEKT2, PUF60, SMARCD1, GPATCH4, RPS25, POLR1B, EIF2B1, NUMA1, SUPT6H, GAL3ST4, MOCS3, PCSK7, GRAP, WDR18, CEBPZ, CDC5L, NUDT21, STRIP1, PRPF3, NUP35, MAK16, NCBP1, AHCY, IMP3, TIMM29,
SRSF11, COX6C, HSCB, SMARCD2, RPS3A, MDN1, EXOSC5, TOE1, MARCHF5, DRC5, HECTD3, THAP11, RNF19A, MIB2, RPL18A, TEN1, SNRNP200, ATP1A1, HSP90AB1, RRP36, KCNRG, CENPE, KIRREL2, KRTAP29-1, ELP5,
SPAG4, UROD, H3C13, RRS1, PHPT1, RPL17-C18orf32, COX8A, DDI2, ZPR1, H2AC7, RAD18, EXOSC1, MSTO1, TUBG1, FOXD4L4, MED7, LCN15, RAD51, YPEL5, GTPBP8, HOXA11, SMARCB1, SLC39A7, CYP4B1, CMPK1,
TLE2, TUBGCP6, RASA4, GALNT17, WASHC2C, PPIH, SARS1, MRPL12, SYS1, CIAO1, LCE1A, RRP1, SRP54, AP2S1, LRRC2, DCTN3, MED19, CDC27, SEH1L, H3C10, NELFCD, CARD14, NPB, HMGCS1, ARSA,
ATP5F1E, GET4, RBM17, PRPF40A, CHERP, LAMTOR5, KAAG1, BET1, ATL2, PEX13, NUP153, PPP2CA, WDR77, NUTM2A, DOLK, PSMC5, DHPS, THAP7, NGLY1, DDX10, DPP3, ACTR2, PGS1, LPO, ZNF503,
UBA5, OR4F4, WDR46, RPS12, CACNG4, PLA2G1B, EIF2B3, BTD, GADD45G, EPS8L2, GNL3, FTSJ3, COX4I1, MTOR, GABPA, RBFA, NAA38, ZNF217, TOMM70, EXOSC2, KLF17, INTS3, RNASE9, USP39, DAP3,
DHX36, PRDM12, PSTK, EIF3J, ACO2, DDX5, MTO1, TCFL5, FEN1, RSBN1L, TMED2, ACTR3, LRR1, FOXRED1, NDUFB9, SIN3A, DNLZ, LYZL6, LAMTOR4, YBX1, PRPF38A, ATR, SNTA1, MTG1, CXADR,
ZNF705G, PFN1, ABCE1, CCDC12, RBBP5, RPF1, CDK2, NUP160, SPRTN, VMA12, CUL2, PSMD4, POLR3B, NDUFA13, RPS16, AARS1, MRPS2, ZMAT5, RAB1B, NDUFS5, CEP192, NEMF, KRR1, IPO5, ALG14,
KCNQ2, SEC61B, STX4, HDAC3, BCL7B, EIF5A, SPC25, CEP85, PROKR2, SRP72, RAB24, H2BC12, JMJD6, PRAMEF14, ALG11, KIF11, H4C8, VPS54, HNRNPH1, CCDC51, GOLGA2, MCM3, PFAS, U2AF2, TRAM2,
MED31, YEATS4, SP1, CYP8B1, ATP2A2, ZNF830, DPAGT1, SMG7, PGK2, ZBTB17, HNRNPF, MYBL2, CAP1, TLCD1, BCLAF1, MSL2, PTP4A1, INTS13, TTI2, MRPL36, EED, CCDC87, ZRANB1, DHX38, CNOT2,
MED20, MTRNR2L3, RAB2B, EHHADH, ANAPC11, ATP13A1, FMC1-LUC7L2, CTU2, TSR3, SH2B1, NOCT, TRAPPC4, SART1, MRPL10, SNRNP40, NUF2, MCM2, CWF19L2, TBCD, ZFP37, ELP1, MTIF2, XRCC5, KIF20B, ABCF1,
GINS4, ABHD14B, CYBRD1, NUP54, TIMM10, ANKRD42, SPRR2B, IDH3A, NUBP2, ELL, DYNC1H1, POLR3C, NUDT17, METTL17, MRPS14, SEM1, ST20, DNAJB13, NFYB, ARHGAP11A, NAA20, KIF2C, PPIL1, FUS, NSUN4,
ACTRT3, COG1, SSRP1, PCDHA1, KANSL1, HOXC9, SMPD3, RPS14, SIPA1, MASTL, GTF3C3, ERBB4, AP1S1, NAALADL1, TTC9C, CCND1, GJB2, PCM1, BANF1, C11orf58, CHMP4B, GHSR, TMEM150C, SDHD, ARID5A,
PIGM, SEC62, TAF5, POTEF, LINS1, DDX17, CHAF1B, KMT2E, CCNH, SAP130, ANAPC15, COX5A, CFAP144, EEF1G, FAM86B2, TRAPPC11, RNASEH1, OR2AG2, TICAM2, ETF1, SMARCC2, TKT, DMRTA1, BORA, KMT5B,
NDUFS3, CMTR1, NCAPH, PMM2, REXO2, METTL27, H2AX, DESI1, TAF13, COMMD3, LHX8, CEP57, CTNNBL1, KDF1, CYBC1, TPT1, SCGB2A1, TBP, LAMTOR2, TEDC2, ZNF721, LIMK1, POLR2H, RPP30, C17orf58,
STIP1, DARS2, FBP2, SYNCRIP, GSTP1, SLC16A11, TRAPPC3, ACTL10, STIL, FASTKD5, KCNQ4, NSA2, TCEA2, TADA2A, CHAC2, UTP4, FDX1, H2BC21, MEPCE, FAAH, TWNK, HOXB6, MRPL42, WAC, VMA22
